LJP006 MDAMB231 24H-CGP-60474-1.11
Homo sapiens, Enrichr library LINCS L1000 Chem Pert

Set type: genes differentially expressed after treatment with a drug or compound
Resource: https://clue.io/

Up-regulated or higher (70):
ACKR3, ADH1B, ALDH5A1, ASS1, ATF3, BEX3, CCL20, CCL4, CETN2, CFH, CIB1, CLU, CPVL, CTSO, DPT, EGFL6, EGR1, ENPP2, ERBB4, FHL1, FMO2, GAA, GOLGA8A, GPX3, GUCY1B1,
GYG2, HCAR3, HLA-DRA, HMGN5, ID3, ID4, IFITM1, IL1B, ITM2A, KDELR3, KLHL21, LTBP1, LTBP3, LUM, MATN2, MXRA5, MYCN, NEFL, OLFM1, PDGFRA, PEX11A, PIK3R1, PLIN1, PRKCQ, PROS1,
PTGS1, PTPRD, RARRES2, RBP1, RBP4, RGS5, SCGB1A1, SDC2, SH3GL3, SNAP25, SSPN, TMEM45A, TMSB15A, TSPAN1, TSPAN13, TSPAN6, TTC3, TUSC3, WNT5A, XIST

Down-regulated or lower (59):
WSB1, IRS2, MAP4K4, AURKA, MAPKAPK2, CDC25B, CCNA2, EIF4E, H2AZ1, KPNA2, CCNB1, AREG, PUF60, CLTA, KLF4, SPRY2, SFN, PHLDA1, USP22, EIF5A, JMJD6, FZD7, CEACAM5, POLG2, SOX9,
RNPS1, PPP1CC, LMNB1, TUBB3, DKK1, DDX3X, DLGAP5, TIMM9, MCM3, PTX3, USP7, DUSP6, MARCKS, TXLNA, GCH1, IGHM, PUM1, PMP22, PSMD12, NET1, EIF3F, MKNK2, CA2, SLC16A3, IGKV4-1,
FOSL1, MELK, KEAP1, ARF6, PCNA, CDC20, TIPARP, MKI67, CRK
